# pipenzolate bromide

Organism: Homo sapiens
Source: DSigDB
Evidence: expression signature from Connectivity Map microarrays

Up in MCF7 cells (1):
CYP1A1
